Organism: Homo sapiens
Source: Harmonizome dataset NIBR DRUG-seq U2OS MoA Box Gene Expression Profiles
Set type: drug perturbation
Association: gene-drug perturbation associations by differential expression of gene following drug perturbation
Measurement: gene expression by RNA-seq

Increased expression (24):
ELOB APRT SSR4 LGALS1 CSNK1E PHPT1 TUBG1 NDUFA11 RPLP2 ZNRD2 SNRPD2 FAU POLR2L RPS15 COX8A ANAPC16 UBA52 LSM7 EDF1 NDUFB11 RPL18A MYL2 RPS10 PSMB3

Decreased expression (29):
- CRELD1 (CRELD disulfide isomerase 1)
- ZNF574 (zinc finger protein 574)
- PCID2 (PCI domain containing 2)
- MAPK7 (mitogen-activated protein kinase 7)
- PDF (peptide deformylase, mitochondrial)
- TOX4 (TOX high mobility group box family member 4)
- MMP2 (matrix metallopeptidase 2)
- CTDSP2 (CTD small phosphatase 2)
- UBE2Q1 (ubiquitin conjugating enzyme E2 Q1)
- MARK3 (microtubule affinity regulating kinase 3)
- TRIM5 (tripartite motif containing 5)
- ACTG1 (actin gamma 1)
- SH3BGRL3 (SH3 domain binding glutamate rich protein like 3)
- EIF3I (eukaryotic translation initiation factor 3 subunit I)
- TARDBP (TAR DNA binding protein)
- SMG1 (SMG1 nonsense mediated mRNA decay associated PI3K related kinase)
- LYRM4 (LYR motif containing 4)
- CBY1 (chibby 1, beta catenin antagonist)
- TPI1 (triosephosphate isomerase 1)
- SNCG (synuclein gamma)
- TPM1 (tropomyosin 1)
- DDB1 (damage specific DNA binding protein 1)
- PLXND1 (plexin D1)
- PEBP1 (phosphatidylethanolamine binding protein 1)
- CREB3L4 (cAMP responsive element binding protein 3 like 4)
- GNB1 (G protein subunit beta 1)
- GNB1L (G protein subunit beta 1 like)
- TOR2A (torsin family 2 member A)
- KIAA1671 (KIAA1671)

Set: CA-63-LW25_0.1uM
Dose=0.1uM, 4-(3-Fluoro-4-methoxyphenyl)-5,16-diazatetracyclo[8.6.0.02,7.011,15]hexadeca-1(10),2,4,6,8,11(15)-hexaen-12-one, TNF-alpha Release Inhibitors;MAPKAP-K2 (MK2) Inhibitors targeting MAPKAPK2 (Novartis, 25066619)
Link: https://pubchem.ncbi.nlm.nih.gov/compound/25066619
